# Anethole trithione_AsPC-1

Organism: Homo sapiens
Source: Harmonizome dataset Tahoe Therapeutics Tahoe 100M Perturbation Atlas
Set type: drug perturbation
Association: gene-drug perturbation associations by differential expression of gene following drug perturbation
Measurement: gene expression by RNA-seq

Anethole trithione perturbation in AsPC-1 cell line (Tahoe Therapeutics)

Increased expression (100):
FLNB PSD3 PLEC MYH9 LAMC2 LAMA4 ITPRID2 EZR MPRIP ACTN4 ZSWIM6 MAP4K4 VCL PIP4K2A HIVEP2 RASAL2 AKAP13 FNDC3B PABPC1 SAMD4A APLP2 DSPP ATP2B1 SLC38A2 MYOF
ETS1 LRRFIP1 CORO1C EGFR ARPC1B INTS6 HDAC9 GLS2 CAB39 PDLIM5 HNRNPA2B1 NCOR2 BCL2L1 ABTB2 RCOR1 SPTBN1 ERBIN TRIO NDRG1 HMGA2 RAPH1 ARHGAP42 SEPTIN9 MSN SMAD3
ABL2 DOCK5 AHNAK ANXA11 ITGA6 PPP1R15A HERC4 FBXO11 SEMA3C EFNA5 SRRM2 TJP1 TMEM164 CHST11 RALY MED13L ERRFI1 WWC1 TGFA PALM2AKAP2 TGM2 GSK3B ASAP2 MBNL1 DCBLD2
LPP PICALM HSPA8 SGMS2 GREB1L NAB1 SLC35F3 GATAD2A CAMSAP2 TRIP12 TNFRSF21 PTPN12 KRT8 NABP1 DIAPH1 SRGAP1 ZBTB20 AGPAT4 HOMER1 SPTAN1 PITPNC1 CREBBP BCAR3 FER PPARD

Decreased expression (100):
- ARPC1A (actin related protein 2/3 complex subunit 1A)
- IGFBP3 (insulin like growth factor binding protein 3)
- FTH1 (ferritin heavy chain 1)
- TXNRD1 (thioredoxin reductase 1)
- TPT1 (tumor protein, translationally-controlled 1)
- DHRS9 (dehydrogenase/reductase 9)
- CD55 (CD55 molecule (Cromer blood group))
- LMTK2 (lemur tail kinase 2)
- LAMB3 (laminin subunit beta 3)
- TAX1BP1 (Tax1 binding protein 1)
- B2M (beta-2-microglobulin)
- FTL (ferritin light chain)
- HSP90B1 (heat shock protein 90 beta family member 1)
- F3 (coagulation factor III, tissue factor)
- TPM4 (tropomyosin 4)
- VIM (vimentin)
- GCC2 (GRIP and coiled-coil domain containing 2)
- PGK1 (phosphoglycerate kinase 1)
- RPL35A (ribosomal protein L35a)
- CALM2 (calmodulin 2)
- GOLGA4 (golgin A4)
- AKAP9 (A-kinase anchoring protein 9)
- AKAP12 (A-kinase anchoring protein 12)
- HMGA1 (high mobility group AT-hook 1)
- SKAP2 (src kinase associated phosphoprotein 2)
- ARPC2 (actin related protein 2/3 complex subunit 2)
- SMURF1 (SMAD specific E3 ubiquitin protein ligase 1)
- GNAS (GNAS complex locus)
- CLMP (CXADR like cell adhesion molecule)
- ITGB1 (integrin subunit beta 1)
- KDM3A (lysine demethylase 3A)
- FAM107B (family with sequence similarity 107 member B)
- TMBIM1 (transmembrane BAX inhibitor motif containing 1)
- KCNK1 (potassium two pore domain channel subfamily K member 1)
- TMSB10 (thymosin beta 10)
- MINDY2 (MINDY lysine 48 deubiquitinase 2)
- P4HA1 (prolyl 4-hydroxylase subunit alpha 1)
- KLK10 (kallikrein related peptidase 10)
- WSB1 (WD repeat and SOCS box containing 1)
- MTDH (metadherin)
- ERO1A (endoplasmic reticulum oxidoreductase 1 alpha)
- TRRAP (transformation/transcription domain associated protein)
- MXD1 (MAX dimerization protein 1)
- SMC3 (structural maintenance of chromosomes 3)
- ESYT2 (extended synaptotagmin 2)
- HSPA5 (heat shock protein family A (Hsp70) member 5)
- ZMYND8 (zinc finger MYND-type containing 8)
- NAMPT (nicotinamide phosphoribosyltransferase)
- UPP1 (uridine phosphorylase 1)
- BIRC6 (baculoviral IAP repeat containing 6)
- KDM5B (lysine demethylase 5B)
- CALU (calumenin)
- POLR2A (RNA polymerase II subunit A)
- ACBD3 (acyl-CoA binding domain containing 3)
- SRP54 (signal recognition particle 54)
- RPS8 (ribosomal protein S8)
- CD164 (CD164 molecule)
- UBE2B (ubiquitin conjugating enzyme E2 B)
- MBOAT2 (membrane bound glycerophospholipid O-acyltransferase 2)
- TAOK3 (TAO kinase 3)
- EIF5B (eukaryotic translation initiation factor 5B)
- SF3B2 (splicing factor 3b subunit 2)
- LMO7 (LIM domain 7)
- RPLP1 (ribosomal protein lateral stalk subunit P1)
- DNTTIP1 (deoxynucleotidyltransferase terminal interacting protein 1)
- CHCHD2 (coiled-coil-helix-coiled-coil-helix domain containing 2)
- IKBIP (IKBKB interacting protein)
- ARFGEF2 (ARF guanine nucleotide exchange factor 2)
- RPL34 (ribosomal protein L34)
- S100A11 (S100 calcium binding protein A11)
- THOC2 (THO complex subunit 2)
- THBD (thrombomodulin)
- PIK3C2A (phosphatidylinositol-4-phosphate 3-kinase catalytic subunit type 2 alpha)
- PPFIA1 (PPFI scaffold protein A1)
- SCAF11 (SR-related CTD associated factor 11)
- SEPTIN7 (septin 7)
- ARL6IP1 (ARL6 interacting reticulophagy regulator 1)
- TMEM165 (transmembrane protein 165)
- MYL12A (myosin light chain 12A)
- VDAC1 (voltage dependent anion channel 1)
- CLINT1 (clathrin interactor 1)
- HSP90AA1 (heat shock protein 90 alpha family class A member 1)
- PTMA (prothymosin alpha)
- NOP58 (NOP58 ribonucleoprotein)
- S100A6 (S100 calcium binding protein A6)
- KIF5B (kinesin family member 5B)
- PNPLA8 (patatin like domain 8, phospholipase A2)
- TTC3 (tetratricopeptide repeat domain 3)
- SEC31A (SEC31 homolog A, COPII component)
- SLMAP (sarcolemma associated protein)
- ANTXR2 (ANTXR cell adhesion molecule 2)
- CANX (calnexin)
- RBM25 (RNA binding motif protein 25)
- RPL31 (ribosomal protein L31)
- EPS8 (EGFR pathway substrate 8, signaling adaptor)
- UBA6 (ubiquitin like modifier activating enzyme 6)
- PJA2 (praja ring finger ubiquitin ligase 2)
- CEP350 (centrosomal protein 350)
- SACK1A (scaffolding CK1 anchoring protein A)
- ERGIC1 (endoplasmic reticulum-golgi intermediate compartment 1)
